CPC017 MCF7 6H-niguldipine-10.0
Homo sapiens, Enrichr library LINCS L1000 Chem Pert

Set type: genes differentially expressed after treatment with a drug or compound
Resource: https://clue.io/

Up-regulated or higher (62):
AAK1 ADCY9 AKR1C3 ALDH7A1 AP2S1 ARHGAP12 ARHGAP32 ARHGAP35 ASRGL1 ATP11B ATP2A3 BABAM2 BAP1 BATF C2CD5 C5 CALU CAPNS1 CASP10 CBLL1 CCNL2 CD55 CDH3 CDHR1 CHCHD7
CHKB CLU CPNE6 CPS1 CRYGA CRYGB CRYGC DDR2 DHX38 DICER1 DNTTIP2 DSG2 EBP EIF4B ERLIN1 FLNA FLT1 FRZB GAR1 GCLC GYG2 IKBKB ITCH LPCAT4 MIA2
NAXD NCOA3 NOTCH1 NR2E1 NRIP3 NTRK2 OTUB1 SORBS3 STX1A TRIM13 ZNF821 ZNF83

Down-regulated or lower (28):
- PLSCR1 (phospholipid scramblase 1)
- CYP1A1 (cytochrome P450 family 1 subfamily A member 1)
- ATP5MJ (ATP synthase membrane subunit j)
- KDR (kinase insert domain receptor)
- RBMS1 (RNA binding motif single stranded interacting protein 1)
- CALY (calcyon neuron specific vesicular protein)
- BAD (BCL2 associated agonist of cell death)
- APOE (apolipoprotein E)
- ABCC5 (ATP binding cassette subfamily C member 5)
- ABHD5 (abhydrolase domain containing 5, lysophosphatidic acid acyltransferase)
- COMMD8 (COMM domain containing 8)
- OLFML2B (olfactomedin like 2B)
- CEP85 (centrosomal protein 85)
- CCNB1 (cyclin B1)
- ADRA1A (adrenoceptor alpha 1A)
- KCNJ12 (potassium inwardly rectifying channel subfamily J member 12)
- KLHL21 (kelch like family member 21)
- ERVMER34-1 (endogenous retrovirus group MER34 member 1, envelope)
- CCNC (cyclin C)
- CAPRIN1 (cell cycle associated protein 1)
- CDK5R1 (cyclin dependent kinase 5 regulatory subunit 1)
- IL16 (interleukin 16)
- CCHCR1 (coiled-coil alpha-helical rod protein 1)
- CHML (CHM like Rab escort protein)
- CEP97 (centrosomal protein 97)
- AHNAK (AHNAK nucleoprotein)
- BRD4 (bromodomain containing 4)
- ATXN7L1 (ataxin 7 like 1)
